Organism: Homo sapiens
Source: Enrichr library LINCS L1000 Chem Pert Consensus Sigs
Set type: genes differentially expressed after treatment with a drug or compound
Resource: https://maayanlab.cloud/sigcom-lincs/#/Download

Up-regulated or higher (248):
ABLIM1, ACKR1, ACLY, ACTA2, ACTG2, ADH1B, ADIPOQ, ADIRF, ADM, AEBP1, AGTR1, AHNAK2, AKAP1, AKAP12, AKR1B10, AKR1C1, AKR1C2, AKR1C3, AKT1, ALB, ALDH1A1, ALDH2, ALDH3A1, ANG, ANO1,
ANPEP, AOC3, APBB2, APOB, APOD, ASPN, ATP5MC1, ATP5MF, ATP5PD, BAG2, BAIAP2, BCAT1, C1QB, C1R, C1S, C3, C7, CA9, CALB2, CARD10, CAV1, CAV2, CAVIN3, CBR3, CCL19,
CCL21, CCN2, CCR2, CD163, CD93, CEACAM6, CENPX, CFD, CFH, CHRDL1, CLEC2B, CLEC7A, CLGN, CLU, COL15A1, COX7A1, COXFA4, COXFA4L2, CPB2, CRISP3, CSRP2, CSTA, CXCL10, CXCL5, CXCL9,
CYB5A, CYP4B1, DCN, DDT, DEPP1, DFFB, DIPK1A, DNAJA3, DNTT, DPYSL2, DPYSL3, DSG3, DUOX1, EFEMP1, EGR1, ETS2, F2RL1, F3, F5, FABP4, FABP5, FAIM, FASN, FGA, FGG,
FHOD3, FKBP1B, FKBP5, FOXN3, FOXO1, FXYD3, GATA6, GATM, GFPT2, GJA1, GLUL, GNAI1, GPI, GPRC5A, GPX2, GRAMD4, GRK5, HMGCS2, HPGD, HSD17B2, ID1, IGFBP4, IGFBP6, IL1R2, INHBB,
JAG1, KRT14, KRT5, KRT6A, KRT6B, LGALS4, LHFPL6, LOX, LPL, LUM, LXN, LY6D, LYZ, MAGEA3, MARCKS, MARCKSL1, MID1, MMP9, MORC4, MPHOSPH6, MT1X, MTUS1, MUC5AC, MXRA7, MYCBP,
MYH11, MYRF, NDUFA6, NMU, NOL3, NSDHL, NTS, NUP85, NUP93, OPHN1, ORM1, P2RX5, P2RY13, PAK1, PCNA, PCOLCE2, PDZD2, PERP, PI3, PID1, PITX1, PLEK2, PLN, PLS3, POLR2F,
PRSS3, PSCA, RARRES1, RARRES2, RBP4, RELN, RGCC, RNF128, RPA3, RPS4Y1, RRM2, S100A8, S100A9, S100P, SAMM50, SCD5, SCO2, SELENOW, SERPINA1, SERPINA5, SERPINB1, SERPINB3, SERPINB4, SERPINB5, SERPING1,
SIVA1, SLC2A1, SLC39A14, SLIRP, SLPI, SORBS1, SPARCL1, SPINK1, SPRR1A, SPRR1B, SPRR2B, SPRR3, SRD5A1, STAR, STC1, STK39, TAGLN, TAX1BP3, TBXA2R, TCF4, TCN1, TCTN2, TESC, TF, TIMM9,
TM4SF1, TM4SF4, TMEM204, TMSB15A, TNFSF10, TOMM34, TOX3, TPPP3, TRIM29, TSPAN13, TSPAN5, TSPAN7, TSPAN8, TUBB2A, TYMP, UBQLN2, USP13, VGLL3, VPS4B, VSIG4, VTN, VWF, ZNF586

Down-regulated or lower (245):
ZMYM2 PRKACB SYCP2 ESR1 TOR1A CRABP2 MOAP1 PPFIBP2 TRAPPC6A TCIM RBM47 CAPZB PTPN4 FBN2 DHTKD1 LPIN1 TRIP6 PCP4 ADGRA3 ATG3 HGSNAT CLDN3 MPPED2 RAD23B CAPG
ACAT2 YES1 MAN2A1 PIP5K1A KRT7 PNOC ID4 PLAT CDC25B UGT2B17 DPY19L4 CSAD GRAMD2B LRRC17 CYP1B1 ABAT EFR3A USP48 PCM1 AHCY AOC1 VPS28 EIF5B CHN2 RHOBTB3
DAAM2 SC5D VCAM1 TAF15 KAZN SNX4 GPR88 GNAS COL4A5 AZU1 LGALS1 IFITM3 SPP1 EMX2 MLC1 PENK USP47 UBE2E1 HS2ST1 GOLGB1 KIAA0753 FKBP10 TAF10 TNIP1 FNBP1
STUM ATP8A1 IGSF3 PACSIN3 TPM4 TFAP2C POLG2 SIRT3 STAT4 CRABP1 USP25 MLF1 SST VAMP8 HMG20B CASP10 FEZ1 SLC14A1 PLCB1 MFSD12 ZSCAN18 ALDH7A1 MYOF ST6GALNAC5 EFNB3
TSPAN12 DNAJC12 MSMO1 TRIM44 SPON1 MYL6B ARMCX2 DUSP2 BAZ2B IL1RAP MMP7 WT1 RNF130 MERTK TBL1X ERBIN HOXB6 PDIA3 PRSS8 SMARCA1 QPRT MYBL1 FAXDC2 IPCEF1 PHF20
HSPA5 NYNRIN QPCT NR3C1 MAPKAPK2 STUB1 MYO5C ASCL1 CBS MYO9A ACOX2 GATA3 MINDY1 LSS VGLL4 ABCC4 LRBA IFT57 FOLR1 ALAD ARMCX3 ATXN1 ATP6V1A SLC35F2 MTDH
DEPTOR PBLD TNC MAP2K6 ACSM3 WWTR1 SLC2A4RG APH1A ST6GALNAC2 AHNAK MSL1 FNDC3A MAP2K2 LDHB FARP1 TPD52 RORA HOXD1 KYAT3 FAM120A EIF4G3 ADGRG6 RNF103 GOLGA8A CASP8
BDH2 ARMCX6 IFITM1 UBR5 CTSZ KRT18 PICALM EIF3F GALNT11 SORL1 JCHAIN IRX5 TRAPPC3 ARL6IP5 SEMA4C CPVL EIF2S2 RIT1 TXNDC9 NPIPB3 MPDZ BST2 CTSG BCHE TPBG
ITM2C SUCLG2 MUC16 RAB13 FAM117A HMGN1 MYO6 ANXA6 GOLGA8H TFF1 DLK1 GSTM3 HOXB2 EFHD1 CDC42 NRCAM SYNGR3 DMXL2 TACSTD2 PIK3C2A STK3 AMIGO2 YME1L1 SLC7A8 NRGN
ARL4C PEG10 PLEK FZD7 FLRT3 EMP3 DACH1 LDOC1 LYST CHRNA1 TRIM37 IFITM2 CDC42SE1 EEF1D NOTCH2NLA BEX4 PRKCB LYPD1 GRB14 OTUD4

Set: Viloxazine
